ULK-101_SNU-423
Homo sapiens, Harmonizome dataset Tahoe Therapeutics Tahoe 100M Perturbation Atlas

ULK-101 perturbation in SNU-423 cell line (Tahoe Therapeutics)

Set type: drug perturbation
Association: gene-drug perturbation associations by differential expression of gene following drug perturbation
Measurement: gene expression by RNA-seq

Increased expression (100):
SOD2, HDAC9, JMJD1C, HIVEP2, FNDC3B, TRIO, ZSWIM6, ABL2, RND3, KYNU, HERC4, GBE1, FNIP1, SFTPA2, SQSTM1, EEF1A1, RAB7A, AGAP1, NPM1, MAGI2, CANX, NAV2, KCNMA1, VMP1, SMYD3,
GPC6, HSPA5, TNS3, USP9X, NEDD4L, LRRFIP1, OSBPL8, ATP2B1, STAT3, FMNL2, NR3C1, FBXO32, EEF2, ERBIN, MACF1, ARFGEF3, STAG2, ZBTB38, GOLGB1, SPAG9, RHOBTB3, CD44, PPARD, IGF2BP2, MYOF,
DUSP10, HSP90B1, C6orf62, ATXN1, RB1CC1, ITGA2, CREBRF, IGF2R, SIPA1L1, RPL23, FBXL7, BPTF, PPP1R15A, PPFIBP1, VAC14, AKAP13, KLHL24, CTNNA1, WTAP, PABPC1, BACE2, RASAL2, APLP2, GOLGA4, MBNL2,
IMMP2L, JAK1, MED13, HLA-E, DST, ANKHD1, APP, EPAS1, ASPH, SP100, KAT6B, INTS6, NAMPT, MED13L, NT5C2, ZHX2, SERINC3, SDCBP, CLTC, IGFN1, ZNF638, AHNAK, ZCCHC7, UTRN, CTSB

Decreased expression (100):
- SPARC (secreted protein acidic and cysteine rich)
- FN1 (fibronectin 1)
- FTL (ferritin light chain)
- TMSB10 (thymosin beta 10)
- FRMD4A (FERM domain containing 4A)
- MT2A (metallothionein 2A)
- GAPDH (glyceraldehyde-3-phosphate dehydrogenase)
- HLA-B (major histocompatibility complex, class I, B)
- SERPINE1 (serpin family E member 1)
- MARCKS (myristoylated alanine rich protein kinase C substrate)
- TPT1 (tumor protein, translationally-controlled 1)
- LOC102724023 (glutamine amidotransferase class 1 domain containing 3B)
- P4HA2 (prolyl 4-hydroxylase subunit alpha 2)
- TOP2A (DNA topoisomerase II alpha)
- RPL35A (ribosomal protein L35a)
- PAPPA (pappalysin 1)
- ZMYND8 (zinc finger MYND-type containing 8)
- IFITM3 (interferon induced transmembrane protein 3)
- THBS1 (thrombospondin 1)
- ADM (adrenomedullin)
- COL1A1 (collagen type I alpha 1 chain)
- IER3 (immediate early response 3)
- CADM1 (cell adhesion molecule 1)
- PTMA (prothymosin alpha)
- NUCKS1 (nuclear casein kinase and cyclin dependent kinase substrate 1)
- RBPJ (recombination signal binding protein for immunoglobulin kappa J region)
- GNAS (GNAS complex locus)
- HLA-A (major histocompatibility complex, class I, A)
- IGFBP3 (insulin like growth factor binding protein 3)
- TANC2 (tetratricopeptide repeat, ankyrin repeat and coiled-coil containing 2)
- UGCG (UDP-glucose ceramide glucosyltransferase)
- PFN1 (profilin 1)
- RPL36 (ribosomal protein L36)
- HMGA1 (high mobility group AT-hook 1)
- RPLP2 (ribosomal protein lateral stalk subunit P2)
- MT1X (metallothionein 1X)
- COL1A2 (collagen type I alpha 2 chain)
- SFRP1 (secreted frizzled related protein 1)
- CENPF (centromere protein F)
- RTN4 (reticulon 4)
- NDRG1 (N-myc downstream regulated 1)
- FAM162A (family with sequence similarity 162 member A)
- EGR1 (early growth response 1)
- CYP1B1 (cytochrome P450 family 1 subfamily B member 1)
- RPL19 (ribosomal protein L19)
- LRRC7 (leucine rich repeat containing 7)
- VIM (vimentin)
- ANLN (anillin, actin binding protein)
- LOX (lysyl oxidase)
- ERO1A (endoplasmic reticulum oxidoreductase 1 alpha)
- TIPARP (TCDD inducible poly(ADP-ribose) polymerase)
- TMEM123 (transmembrane protein 123)
- IFI6 (interferon alpha inducible protein 6)
- NPEPPS (aminopeptidase puromycin sensitive)
- DLG1 (discs large MAGUK scaffold protein 1)
- VEGFA (vascular endothelial growth factor A)
- RPS19 (ribosomal protein S19)
- TGFBI (transforming growth factor beta induced)
- POTEF (POTE ankyrin domain family member F)
- PTPRF (protein tyrosine phosphatase receptor type F)
- IFIT2 (interferon induced protein with tetratricopeptide repeats 2)
- CCNL1 (cyclin L1)
- TUBB (tubulin beta class I)
- ACTG1 (actin gamma 1)
- DSTN (destrin, actin depolymerizing factor)
- KHDRBS1 (KH RNA binding domain containing, signal transduction associated 1)
- SRGN (serglycin)
- BASP1 (brain abundant membrane attached signal protein 1)
- WDR45B (WD repeat domain 45B)
- NACA (nascent polypeptide associated complex subunit alpha)
- TAX1BP1 (Tax1 binding protein 1)
- DEK (DEK proto-oncogene)
- ICAM1 (intercellular adhesion molecule 1)
- PGK1 (phosphoglycerate kinase 1)
- FOSL1 (FOS like 1, AP-1 transcription factor subunit)
- RPS3 (ribosomal protein S3)
- INSIG1 (insulin induced gene 1)
- KRT19 (keratin 19)
- C3 (complement C3)
- WSB1 (WD repeat and SOCS box containing 1)
- MKI67 (marker of proliferation Ki-67)
- ZFP36L1 (ZFP36 like 1 zinc finger CCCH-type)
- TPM1 (tropomyosin 1)
- CAVIN1 (caveolae associated protein 1)
- IFITM1 (interferon induced transmembrane protein 1)
- PSMA7 (proteasome 20S subunit alpha 7)
- S100A9 (S100 calcium binding protein A9)
- RPL38 (ribosomal protein L38)
- DDIT4 (DNA damage inducible transcript 4)
- ITGB1 (integrin subunit beta 1)
- SCD (stearoyl-CoA desaturase)
- ERGIC1 (endoplasmic reticulum-golgi intermediate compartment 1)
- TPM4 (tropomyosin 4)
- DEPP1 (DEPP autophagy regulator 1)
- RPS21 (ribosomal protein S21)
- TAPBP (TAP binding protein)
- EDIL3 (EGF like and discoidin domains 3)
- PTP4A2 (protein tyrosine phosphatase 4A2)
- UBE2O (ubiquitin conjugating enzyme E2 O)
- VDAC1 (voltage dependent anion channel 1)
